Gene list: POLR2I
Species: Homo sapiens
Database: Harmonizome dataset CM4AI KOLF21J CRISPRi Gene Perturbation Atlas
Description: polymerase (RNA) II (DNA directed) polypeptide I, 14.5kDa. This gene encodes a subunit of RNA polymerase II, the polymerase responsible for synthesizing messenger RNA in eukaryotes. This subunit, in combination with two other polymerase subunits, forms the DNA binding domain of the polymerase, a groove in which the DNA template is transcribed into RNA. The product of this gene has two zinc finger motifs with conserved cysteines and the subunit does possess zinc binding activity. [provided by RefSeq, Jul 2008] (NCBI Entrez Gene Database, 5438)
Set type: gene perturbation
Association: gene-gene perturbation associations by differential expression of gene A following perturbation of gene B
Measurement: gene expression by RNA-seq

Increased expression (222):
CLDN34 RFPL2 POU2F3 ODAD1 FABP12 SUSD2 GDPD4 OR2T8 LCP2 MYL10 CHRNA6 C11orf96 HGF MOV10L1 ITK ST8SIA4 FGF7 FBXO15 C4orf50 IRF2-DT KRTAP13-4 LOC124904542 TRIM50 LINC02268 UCP1
GJB5 TBX15 CCL5 HGD RNF17 FGF21 FAM167A CELF3 SLC16A11 PRICKLE4 CRB1 EPPIN MILR1 NTRK2 KCNJ8 PBOV1 FAM9B SPAG8 TNFSF4 TPPP AIRE SULT6B1 GRIN2C TMEM176B LCN15
PCDH8 DEFB124 TRPV5 CXCL2 PRR22 TRIM74 TAL1 CNDP1 SLC22A16 C3orf85 TTLL13 EIF2S3B TRAPPC3L AANAT SPRR2D MLN SLC2A5 OR1C1 GMCL2 CFAP157 HOATZ LITAFD FAM240C DAAM2-AS1 ADAMTSL4-AS2
LRRC8C-DT CIMAP1D GNG5B C20orf204 SDR16C5 HNF1B OR2AT4 OR8D4 MS4A13 THPO CLEC3A ARL5C MTNR1B RAB44 LRIT3 AWAT1 MYH15 LTK ROPN1 FAM131C MYOT TBX3 RUNX3 SLAMF1 SLAMF6
BPIFA2 CPO AQP7 C2orf66 KLF1 GOLGA6D OAZ3 TDRD10 FAM177B MAMLD1 S100A14 KLHL6 CST4 PYHIN1 CABP7 RSAD2 DNAJB13 MR1 NOG TTLL10 CDC20B RSPH10B PCDHGA7 MS4A1 PCDH20
LRRN4 WNT1 WNT2 SFTA2 TTC24 TEX26 ZNF831 SERPINB3 SLC6A20 PENK IL1A DHH P2RX2 LRRK2 ITGA10 ZC3H12D HTR1B SPHKAP DMRTB1 TGM6 ZMYND15 LANCL3 ZMYND10 IL12A TOPAZ1
TAS2R43 AGR2 ADGRF5 TRIM23 CMPK2 FAM25G SCN3B TSKS SGK2 TMEM52B ELL3 WFDC11 SPRN CMTM2 ASAH2 RASA4 GPR179 DOCK8 STX19 BATF3 CD1D GPR108 CDO1 SIRT1 NEURL1B
MBNL1 CHERP SLC25A53 PARK7 RASGRP2 CLPTM1 LMBR1 BMPR1A NTSR1 ROM1 OPRM1 TMEM184A CELF5 FGF4 RIPK1 ATF7IP2 BCO2 OVOL1 ZNF517 CFAP43 IFNE C8orf58 PDZD7 MTHFS FBXO16
PTPRD MBOAT7 PTPRK ELAPOR2 S100PBP CCDC141 PPME1 PRKAG1 SLC35A3 TP53I13 AK4 RNASE4 GDPD2 ZNF385B MYDGF ATP7A STK17A SACK1B PIK3C2B C14orf93 DAZAP1 PRPF8

Decreased expression (98):
- SHANK3 (SH3 and multiple ankyrin repeat domains 3)
- RASSF5 (Ras association domain family member 5)
- PKLR (pyruvate kinase L/R)
- VMAC (vimentin type intermediate filament associated coiled-coil protein)
- MAGEL2 (MAGE family member L2)
- INSYN2B (inhibitory synaptic factor family member 2B)
- AOC3 (amine oxidase copper containing 3)
- ZNF324B (zinc finger protein 324B)
- AP4B1 (adaptor related protein complex 4 subunit beta 1)
- B3GNT9 (UDP-GlcNAc:betaGal beta-1,3-N-acetylglucosaminyltransferase 9)
- MRLN (myoregulin)
- TXLNB (taxilin beta)
- CCL28 (C-C motif chemokine ligand 28)
- RNASE1 (ribonuclease A family member 1, pancreatic)
- NRSN1 (neurensin 1)
- RORC (RAR related orphan receptor C)
- CD226 (CD226 molecule)
- CYP4Z1 (cytochrome P450 family 4 subfamily Z member 1)
- UPK3A (uroplakin 3A)
- SIX3 (SIX homeobox 3)
- MUCL3 (mucin like 3)
- SLC49A3 (solute carrier family 49 member 3)
- GNGT2 (G protein subunit gamma transducin 2)
- PLCZ1 (phospholipase C zeta 1)
- ZNF441 (zinc finger protein 441)
- REP15 (RAB15 effector protein)
- PROZ (protein Z, vitamin K dependent plasma glycoprotein)
- TCTA (T cell leukemia translocation altered)
- ZNF843 (zinc finger protein 843)
- CD48 (CD48 molecule)
- PCDHGA1 (protocadherin gamma subfamily A, 1)
- GAPDHS (glyceraldehyde-3-phosphate dehydrogenase, spermatogenic)
- TMEM229A (transmembrane protein 229A)
- VAMP5 (vesicle associated membrane protein 5)
- OTOG (otogelin)
- DBP (D-box binding PAR bZIP transcription factor)
- WDR25 (WD repeat domain 25)
- C2orf92 (chromosome 2 open reading frame 92)
- ATXN7L3B (ataxin 7 like 3B)
- PAH (phenylalanine hydroxylase)
- GTF2F1 (general transcription factor IIF subunit 1)
- RPS25 (ribosomal protein S25)
- MCMDC2 (minichromosome maintenance domain containing 2)
- TMEM107 (transmembrane protein 107)
- TMEM250 (transmembrane protein 250)
- HDAC10 (histone deacetylase 10)
- DDX60 (DExD/H-box helicase 60)
- TRPC4 (transient receptor potential cation channel subfamily C member 4)
- LRR1 (leucine rich repeat protein 1)
- HVCN1 (hydrogen voltage gated channel 1)
- ORAI2 (ORAI calcium release-activated calcium modulator 2)
- KRTDAP (keratinocyte differentiation associated protein)
- HNRNPR (heterogeneous nuclear ribonucleoprotein R)
- CDC42EP4 (CDC42 effector protein 4)
- SURF1 (SURF1 cytochrome c oxidase assembly factor)
- TUT1 (terminal uridylyl transferase 1, U6 snRNA-specific)
- RCOR2 (REST corepressor 2)
- DCAF4 (DDB1 and CUL4 associated factor 4)
- GPNMB (glycoprotein nmb)
- EFCAB8 (EF-hand calcium binding domain 8)
- NFASC (neurofascin)
- C1QTNF6 (C1q and TNF related 6)
- PYGO1 (pygopus family PHD finger 1)
- SRPK1 (SRSF protein kinase 1)
- USP5 (ubiquitin specific peptidase 5)
- MIDN (midnolin)
- UQCC3 (ubiquinol-cytochrome c reductase complex assembly factor 3)
- TACC2 (transforming acidic coiled-coil containing protein 2)
- GLIPR1L1 (GLIPR1 like 1)
- MANEAL (mannosidase endo-alpha like)
- XRCC1 (X-ray repair cross complementing 1)
- MRPL4 (mitochondrial ribosomal protein L4)
- PAPPA2 (pappalysin 2)
- TMEM269 (transmembrane protein 269)
- RNF182 (ring finger protein 182)
- HADH (hydroxyacyl-CoA dehydrogenase)
- ICOSLG (inducible T cell costimulator ligand)
- MMAA (metabolism of cobalamin associated A)
- SPATA16 (spermatogenesis associated 16)
- SUGT1 (SGT1 assembly cochaperone of MIS12 kinetochore complex)
- NKTR (natural killer cell triggering receptor)
- NUCKS1 (nuclear casein kinase and cyclin dependent kinase substrate 1)
- POGZ (pogo transposable element derived with ZNF domain)
- FANCG (FA complementation group G)
- HDAC8 (histone deacetylase 8)
- RIMS2 (regulating synaptic membrane exocytosis 2)
- RAB25 (RAB25, member RAS oncogene family)
- POLR1C (RNA polymerase I and III subunit C)
- CNOT1 (CCR4-NOT transcription complex subunit 1)
- KCNG1 (potassium voltage-gated channel modifier subfamily G member 1)
- AUNIP (aurora kinase A and ninein interacting protein)
- IQSEC1 (IQ motif and Sec7 domain ArfGEF 1)
- TMEM145 (transmembrane protein 145)
- CYP2U1 (cytochrome P450 family 2 subfamily U member 1)
- SORCS1 (sortilin related VPS10 domain containing receptor 1)
- COX16 (cytochrome c oxidase assembly factor COX16)
- AKAP11 (A-kinase anchoring protein 11)
- COG6 (component of oligomeric golgi complex 6)
